Organism: Homo sapiens
Source: Harmonizome dataset Tahoe Therapeutics Tahoe 100M Perturbation Atlas
Set type: drug perturbation
Association: gene-drug perturbation associations by differential expression of gene following drug perturbation
Measurement: gene expression by RNA-seq

Increased expression (100):
- FTH1 (ferritin heavy chain 1)
- AKAP12 (A-kinase anchoring protein 12)
- PCBP2 (poly(rC) binding protein 2)
- SMAD3 (SMAD family member 3)
- HSP90AA1 (heat shock protein 90 alpha family class A member 1)
- TIPARP (TCDD inducible poly(ADP-ribose) polymerase)
- LOC102724023 (glutamine amidotransferase class 1 domain containing 3B)
- B2M (beta-2-microglobulin)
- IFI44L (interferon induced protein 44 like)
- IGFBP3 (insulin like growth factor binding protein 3)
- VIM (vimentin)
- EEF2 (eukaryotic translation elongation factor 2)
- HIVEP2 (HIVEP zinc finger 2)
- RPS12 (ribosomal protein S12)
- BIRC3 (baculoviral IAP repeat containing 3)
- PARP14 (poly(ADP-ribose) polymerase family member 14)
- CYP1B1 (cytochrome P450 family 1 subfamily B member 1)
- VEGFA (vascular endothelial growth factor A)
- STAT1 (signal transducer and activator of transcription 1)
- PLIN2 (perilipin 2)
- SP100 (SP100 nuclear body protein)
- PAPPA (pappalysin 1)
- ANGPTL4 (angiopoietin like 4)
- HSP90AB1 (heat shock protein 90 alpha family class B member 1)
- SAMD9 (sterile alpha motif domain containing 9)
- NAP1L1 (nucleosome assembly protein 1 like 1)
- IL1R1 (interleukin 1 receptor type 1)
- NFE2L2 (NFE2 like bZIP transcription factor 2)
- COXFA4L3 (cytochrome c oxidase associated subunit FA4L3)
- GATA6 (GATA binding protein 6)
- PLOD2 (procollagen-lysine,2-oxoglutarate 5-dioxygenase 2)
- SRRM2 (serine/arginine repetitive matrix 2)
- RUNX1 (RUNX family transcription factor 1)
- MT2A (metallothionein 2A)
- HNRNPA1 (heterogeneous nuclear ribonucleoprotein A1)
- EREG (epiregulin)
- EIF2AK2 (eukaryotic translation initiation factor 2 alpha kinase 2)
- IFIT2 (interferon induced protein with tetratricopeptide repeats 2)
- SFTPA2 (surfactant protein A2)
- RPS3 (ribosomal protein S3)
- ATP2B4 (ATPase plasma membrane Ca2+ transporting 4)
- RACK1 (receptor for activated C kinase 1)
- BNIP3 (BCL2 interacting protein 3)
- TMSB4X (thymosin beta 4 X-linked)
- MYH9 (myosin heavy chain 9)
- CFB (complement factor B)
- ENO1 (enolase 1)
- APLP2 (amyloid beta precursor like protein 2)
- IFIT3 (interferon induced protein with tetratricopeptide repeats 3)
- ETS1 (ETS proto-oncogene 1, transcription factor)
- MX1 (MX dynamin like GTPase 1)
- ARRDC3 (arrestin domain containing 3)
- SLC7A2 (solute carrier family 7 member 2)
- RPS8 (ribosomal protein S8)
- NTN4 (netrin 4)
- LDHA (lactate dehydrogenase A)
- LRP1B (LDL receptor related protein 1B)
- OS9 (OS9 endoplasmic reticulum lectin)
- BASP1 (brain abundant membrane attached signal protein 1)
- RPS19 (ribosomal protein S19)
- EFEMP1 (EGF-like fibulin extracellular matrix protein 1)
- RAD51B (RAD51 paralog B)
- ADM (adrenomedullin)
- AADAC (arylacetamide deacetylase)
- IFI44 (interferon induced protein 44)
- IMMP2L (inner mitochondrial membrane peptidase subunit 2)
- C1R (complement C1r)
- RPL12 (ribosomal protein L12)
- RPS17 (ribosomal protein S17)
- CTSC (cathepsin C)
- ALCAM (activated leukocyte cell adhesion molecule)
- RNASE1 (ribonuclease A family member 1, pancreatic)
- NPM1 (nucleophosmin 1)
- ADAR (adenosine deaminase RNA specific)
- EIF4G2 (eukaryotic translation initiation factor 4 gamma 2)
- MYC (MYC proto-oncogene, bHLH transcription factor)
- RPL18 (ribosomal protein L18)
- ECE1 (endothelin converting enzyme 1)
- PPP1R15A (protein phosphatase 1 regulatory subunit 15A)
- RPS2 (ribosomal protein S2)
- LGALS3 (galectin 3)
- EIF1 (eukaryotic translation initiation factor 1)
- SH3KBP1 (SH3 domain containing kinase binding protein 1)
- SCARB2 (scavenger receptor class B member 2)
- SKAP2 (src kinase associated phosphoprotein 2)
- NFATC2 (nuclear factor of activated T cells 2)
- SSH1 (slingshot protein phosphatase 1)
- TPI1 (triosephosphate isomerase 1)
- MMP2 (matrix metallopeptidase 2)
- CDH2 (cadherin 2)
- SHB (SH2 domain containing adaptor protein B)
- H1-0 (H1.0 linker histone)
- KIF5B (kinesin family member 5B)
- RNF213 (ring finger protein 213)
- RPL37 (ribosomal protein L37)
- KSR1 (kinase suppressor of ras 1)
- LHFPL2 (LHFPL tetraspan subfamily member 2)
- MX2 (MX dynamin like GTPase 2)
- PMP22 (peripheral myelin protein 22)
- BNIP3L (BCL2 interacting protein 3 like)

Decreased expression (100):
- GAPDH (glyceraldehyde-3-phosphate dehydrogenase)
- ITPR1 (inositol 1,4,5-trisphosphate receptor type 1)
- CDH13 (cadherin 13)
- PTPN12 (protein tyrosine phosphatase non-receptor type 12)
- FN1 (fibronectin 1)
- CD55 (CD55 molecule (Cromer blood group))
- RABGEF1 (RAB guanine nucleotide exchange factor 1)
- GLCCI1 (glucocorticoid induced 1)
- RAB1A (RAB1A, member RAS oncogene family)
- TMSB10 (thymosin beta 10)
- SCD (stearoyl-CoA desaturase)
- PDE4D (phosphodiesterase 4D)
- APBB2 (amyloid beta precursor protein binding family B member 2)
- AGAP1 (ArfGAP with GTPase domain, ankyrin repeat and PH domain 1)
- MTSS1 (MTSS I-BAR domain containing 1)
- PSD3 (pleckstrin and Sec7 domain containing 3)
- HMGA2 (high mobility group AT-hook 2)
- TFPI2 (tissue factor pathway inhibitor 2)
- RBM39 (RNA binding motif protein 39)
- NPC1 (NPC intracellular cholesterol transporter 1)
- SDK1 (sidekick cell adhesion molecule 1)
- NFAT5 (nuclear factor of activated T cells 5)
- ARHGAP5 (Rho GTPase activating protein 5)
- DPYD (dihydropyrimidine dehydrogenase)
- RAP1B (RAP1B, member of RAS oncogene family)
- P4HB (prolyl 4-hydroxylase subunit beta)
- JMJD1C (jumonji domain containing 1C)
- USP34 (ubiquitin specific peptidase 34)
- NRP1 (neuropilin 1)
- HSPA5 (heat shock protein family A (Hsp70) member 5)
- GRB10 (growth factor receptor bound protein 10)
- ZEB2 (zinc finger E-box binding homeobox 2)
- NUMB (NUMB endocytic adaptor protein)
- EGR1 (early growth response 1)
- AKAP13 (A-kinase anchoring protein 13)
- ABCA1 (ATP binding cassette subfamily A member 1)
- OSMR (oncostatin M receptor)
- NRG1 (neuregulin 1)
- TAS2R14 (taste 2 receptor member 14)
- GFPT1 (glutamine--fructose-6-phosphate transaminase 1)
- MEF2A (myocyte enhancer factor 2A)
- VMP1 (vacuole membrane protein 1)
- RASSF8 (Ras association domain family member 8)
- RPS6KA3 (ribosomal protein S6 kinase A3)
- GNB1 (G protein subunit beta 1)
- CDK14 (cyclin dependent kinase 14)
- FAM20C (FAM20C golgi associated secretory pathway kinase)
- SEC31A (SEC31 homolog A, COPII component)
- SEMA3A (semaphorin 3A)
- PITPNC1 (phosphatidylinositol transfer protein cytoplasmic 1)
- OXSR1 (oxidative stress responsive kinase 1)
- NAMPT (nicotinamide phosphoribosyltransferase)
- CALU (calumenin)
- CLIC4 (CLIC family member 4)
- TRPC4AP (transient receptor potential cation channel subfamily C member 4 associated protein)
- IQGAP1 (IQ motif containing GTPase activating protein 1)
- HERC4 (HECT and RLD domain containing E3 ubiquitin protein ligase 4)
- ANTXR2 (ANTXR cell adhesion molecule 2)
- GPC6 (glypican 6)
- ZMYND8 (zinc finger MYND-type containing 8)
- TPST1 (tyrosylprotein sulfotransferase 1)
- LOX (lysyl oxidase)
- HM13 (histocompatibility minor 13)
- SPAG9 (sperm associated antigen 9)
- TM4SF1 (transmembrane 4 L six family member 1)
- SERPINE2 (serpin family E member 2)
- STC1 (stanniocalcin 1)
- SMURF1 (SMAD specific E3 ubiquitin protein ligase 1)
- SETD5 (SET domain containing 5)
- TMEM165 (transmembrane protein 165)
- DNER (delta/notch like EGF repeat containing)
- KCNMA1 (potassium calcium-activated channel subfamily M alpha 1)
- GOLGA4 (golgin A4)
- RICTOR (RPTOR independent companion of MTOR complex 2)
- ABL2 (ABL proto-oncogene 2, non-receptor tyrosine kinase)
- TIMP3 (TIMP metallopeptidase inhibitor 3)
- TMTC1 (transmembrane O-mannosyltransferase targeting cadherins 1)
- TMEM263 (transmembrane protein 263)
- RAI14 (retinoic acid induced 14)
- ASH1L (ASH1 like histone lysine methyltransferase)
- BIRC6 (baculoviral IAP repeat containing 6)
- PTMA (prothymosin alpha)
- DENND4A (DENN domain containing 4A)
- SPRED2 (sprouty related EVH1 domain containing 2)
- PRELID2 (PRELI domain containing 2)
- PLEKHA5 (pleckstrin homology domain containing A5)
- FBXO11 (F-box protein 11)
- DOCK5 (dedicator of cytokinesis 5)
- PYGL (glycogen phosphorylase L)
- HMGCS1 (3-hydroxy-3-methylglutaryl-CoA synthase 1)
- EFNA5 (ephrin A5)
- RALA (RAS like proto-oncogene A)
- HDLBP (high density lipoprotein binding protein)
- CLMP (CXADR like cell adhesion molecule)
- CAMK1D (calcium/calmodulin dependent protein kinase ID)
- SEC24D (SEC24 homolog D, COPII component)
- DLG1 (discs large MAGUK scaffold protein 1)
- SEMA3C (semaphorin 3C)
- UBE2E2 (ubiquitin conjugating enzyme E2 E2)
- BTBD9 (BTB domain containing 9)

Gene set: RMC-6236_NCI-H1792
RMC-6236 perturbation in NCI-H1792 cell line (Tahoe Therapeutics)
